# 6hr chlormadinone

Organism: Rattus norvegicus
Source: Enrichr library TG GATES 2020
Set type: genes differentially expressed in rat or human cells and tissues after a compound
Resource: https://toxico.nibiohn.go.jp/english/

Genes (689):
Zfpm1, Atl2, Nsdhl, Adamtsl2, Eepd1, Nrep, Plxna2, Ubash3b, Nek7, Zfp512b, Cldn10, Heatr1, Nop2, Ssx2ip, Prkar2a, Arl8b, Wapl, Paqr7, Atosa, Ackr3, Asap2, Zfp704, Paqr9, Sqor, Spata13,
Cdkn1a, Bcl3, Zfhx4, Lurap1l, Slc12a3, Zfp217, Mt2, Herpud1, Zfp212, Emc6, Smlr1, Dscc1, Amacr, Cnpl, Scly, Il1b, Rap2c, Flii, Parp16, Alas1, Foxo1, Steap3, Lgalsl, Hsph1, Stom,
Pak1ip1, Spring1, Slc1a4, Atg10, Smc6, Rnf141, Ets2, Oaf, Caprin2, Igtp, Ddx18, Smim14, Nfyb, Il6r, Hsd17b7, Insig1, Rnd3, Ctdspl, Efna1, Slc25a15, Acacb, Ptdss2, Synpo, Cxcl10, Irf6,
Anks4b, Edem1, Por, Kcnj8, Birc5, Ankh, Slc5a3, Chlsn, RT1-N3, Ccdc117, Dbp, Dennd2a, Got1, Fbxo34, Cyp51, St3gal1, Wasl, Plin2, Prkab1, Hmgcs1, Sigmar1, Pkn2, Aimp2, Chdh, Xiap,
Tbc1d31, Polr1b, Fzr1, Cxcl11, Arpc4, Carhsp1, Sbk1, Hyls1, Ypel2, Filip1l, Kmo, Srsf4, Serpinb9, Mef2c, Slc29a1, Fgfr2, Nt5e, Idi1, Knstrn, Gadd45g, Omd, Sgk1, Ppm1k, Tsc22d1, Retreg1,
Ldb2, Nrp1, TRIM34B, Dhx58, Slc67a2, Lrrfip1, Stx2, Ppp1r14a, Tcf19, Tnfaip8l1, Rell1, Mfsd2a, Fat4, Cyp3a23-3a1, Racgap1, Eeig1, Ect2, St3gal6, Rxrg, Slc17a2, LOC102551991, Sync, Mturn, Gart, Sh3yl1,
Cpt2, Arhgap42, Nat10, Cks1b, Preb, Polr3g, Zfp385a, Arhgef37, Plekha4, Bbc3, Pcdh20, Tom1l2, Tent4a, Pdia5, Palmd, Sesn1, Lin7a, Eif2b3, Fadd, LOC102554026, Chn2, Gnl2, Acot12, Crebrf, Macir,
Kras, Slc13a5, Mki67, Gadd45b, Slc38a2, Pdxp, Islr, Sox6, Dnajb5, Mtss1, Ednrb, Kank3, Helz2, Cth, Aco2, Mb21d2, Slc34a2, Shld2, Chek1, Sgms1, Lix1l, Nfe2l2, Sult1c2a, Tnfaip2, Ccl4,
Amigo3, Fbxo21, Lysmd2, Kif20a, Coro1a, Fgr, Ripk4, Dgkz, Eva1a, Fer1l5, Oaz2, Ndufaf4, Fat1, Spon2, Tsr1, Osbpl11, Lrrc8d, Sesn2, Nfil3, Chic1, Ldlr, Pdk4, Ddhd1, Nfe2, Ankrd33b,
Mvd, Ifit2, Plcxd2, LOC100909491, Ccl26, Limd2, Marcks, Entpd5, Rnf126, Xpnpep2, Trmt6, Il33, Esrrg, Nr3c1, Avpr1a, Stac3, Dnajc12, Usp28, Poc1b, Nr0b2, Tsku, Chd7, Bdh1, Pced1b, LOC120102855,
Nuf2, Gpd2, Acat2, Cdc20, Dixdc1, Ube2n, Slc49a4, Nr1i2, Tmem43, Gbp7, Itpr1, Rab40b, Cxcl1, Rasgef1b, Pus3, Cdca3, Ddb2, Cped1, Rapgef4, Zan, Tst, Nrip1, Ppp1r21, Slc9a6, Mthfr,
Psmb8, Extl1, Gclc, Pmvk, Hes6, Sec23b, Kdsr, Pptc7, Bysl, Crybg2, Erg28, Ttc8, Pigu, Ivns1abp, Phldb2, Armc9, Psmb10, Timm8a1, NAIP3, Eef1akmt2, Wdr91, Tle1, Rnf157, Sphk2, Hmmr,
Ezr, C5l1, Pclaf, Nop56, Sectm1b, Hltf, Irx1, Ier5, Mybl1, Sgf29, Gpam, Rnf213, Lzts3, Pxylp1, Rfc2, Mcm4, Pde8a, Wasf1, Pde12, Khnyn, Cep70, Rmdn2, Gramd4, Antxr2, Tnfaip3,
Slc25a32, Hes1, Polg, Coq10b, Znrf2, Cdc37l1, Ptpro, Atp23, Lims2, Inhbe, Fads1, Mcrip2, Hdhd3, Top2a, Ccnb1, Stat3, Il1r1, Ero1b, Mettl13, Gar1, Gbgt1, Ccng2, Cfap20, Gpd1l, Acss2,
Pald1, Shank2, Pgrmc2, Tmem135, Zfp846, Eml4, Pold3, Pfkfb1, Inhba, Il6st, Ppcs, Ptprf, Rnf152, LOC102553824, Ankrd44, Adgrv1, Gas6, Saxo6, Magi3, Prep, Dnaaf9, Pcsk9, Arhgap24, Ccnd2, Lpxn,
Pdgfrb, Gpatch4, Isg20, Hjv, Yeats4, Arhgef26, Pilra, Ccna2, Sdad1, Vcpip1, Dipk2a, Fkbp5, Cyp8b1, Bnip3l, Alg2, Slc35d2, Adamts7, Otud6b, Dcaf5, Ica1, Rrp12, Foxa3, Slc13a2, Tmem86a, Ablim3,
Traf3ip2, Il1a, Ptger3, Shisa3, Id4, Bmp4, Stx17, Nfam1, Arfgap3, Metrnl, Zfp367, Utp20, F3, Bop1, Armc1, Opn3, Pola2, Mphosph10, Dclre1a, Pdp2, Cptp, Ifgga2l1, Bcar3, Dtx3l, Slfn5,
Pla2g12a, Il10rb, Slc15a3, Lrrc4c, Xbp1, Mdm2, Gclm, Id2, Epb41l1, Irs3, Jam3, Klf6, Coq8a, Aqp8, Fem1c, Rtn4rl2, Ndst1, Adora2b, Slc25a23, Rwdd3, Ptpn21, LOC102550606, Tppp, Mmd2, Atf3,
Pycard, Slc19a2, Limch1, Gbp2, Bmf, Fam220a, Lrp2, Eif1a, Acer2, Ddit4, Coq10a, Rab32, Fasn, Eif2ak4, Mrps2, P2ry14, Fbxo5, Uba5, Exo5, Nat8f4, Esco2, Cdk1, S1pr2, Ppp1r15b, Unc5cl,
LOC102546432, Fmo3, Trmt61a, Apol9a, Ext1, Epha3, Ccnb2, Cldn25, Icam1, Rarg, LOC102554883, Nampt, Aass, Cebpb, Bmal1, Shcbp1, Sirt3, Spink1, Gucy1b2, Slc13a4, Lenep, R3hdm2, Kin, Tmem38b, C2cd2l,
Syne1, Ticam1, Fndc3b, Eps8, Gpr37, Il17ra, Esrra, Tceal1, Tmem26, Tmcc3, Ccdc6, Rprm, Eef1e1, Kif11, Irf9, Zmym4, Foxh1, ZNF436, Rbm47, Gprasp2, Pla2g4a, Cyp4b1, S1pr1, Il13ra2, Snx11,
Gcnt2, Limk2, Zeb2, Slc25a25, Sdc4, Irf1, Ldhb, Kctd2, Bhlha15, Sox7, Foxn3, Efna5, Timm9, Fabp5, Mdn1, Gpat4, Kif22, Slx4ip, Bambi, Bcar1, Elapor1, Slco2a1, Morc4, Ddx21, Fdft1,
Mid1ip1, Nudt4, Ccn2, Fam89a, Taf1d, Rab38, Kank1, Pcbp4, Bnip3, Tcirg1, Pde4dip, Hyou1, Tab3, Mmd, Polg2, Gnpat, Kif16b, Fcgr1a, Gpr146, Ell2, Hrk, Cgn, Os9, Tsc22d4, Smtn,
Mcm6, Map7, Nedd4l, Fmo2, Zfp426, Rin2, Adipor2, Cmpk2, Tent5a, Capn5, Ppan, Msmo1, Hycc2, Gdap2, Lasp1, Hspa13, Pbx2, Rabep1, Rnf125, Sys1, Slc16a12, Angptl4, Lrp5, Mbnl2, Nr1h4,
Shf, Slc10a2, Baiap2l1, Myo1b, Thoc5, Msh3, Oasl2, Cpne8, Prc1, Tsc22d3, Dhcr7, Dnajb9, Adgrf5, Spsb1, Prr5, Smagp, Fam222a, Dact2, Acvr1, RGD1559600, Arhgef7, Ube2g2, Ppl, Timm10b, Trim47,
Dmac2l, Pnpla3, Pgpep1, Ftsj3, Sema6a, Fahd1, Cd33, Atp6v0e1, Dcaf13, Whamm, Pnkd, Spc25, Bbs4, N4bp2l1, Slc12a7, Pmp22, Arhgef19, C18h18orf54, Ttpal, Ppp1r15a, Zfp189, Proser2, Grk5, Ssbp3, Rab3gap1,
Mrpl47, Acly, Gys2, Ctps1, Crybg3, BCL2A1A, Nolc1, Zfp354a, Trim5, Mospd2, Hps4, Mims2, Gatm, Nav2, Fitm2, Ppfibp2, Gmps, Slco1a4, Atp2b2, Ranbp2, Anp32a, LOC102546784, IRGM1, Lpin1, Rbl1,
Irgm2, Pno1, Usp2, Gnat1, Tomm20, LOC100910973, Cxcl12, Sdc1, Pde4b, Sema4a, Nectin1, Cks2, Eif4ebp3, Ccdc86
